# novobiocin-na

Organism: Homo sapiens
Source: Harmonizome dataset LINCS L1000 CMAP Chemical Perturbation Consensus Signatures
Set type: small molecule perturbation
Association: gene-small molecule associations by differential expression of gene following small molecule perturbation
Measurement: gene expression by L1000 assay

Increased expression (353):
CCR3, EVI5, SMAD9, ECI1, TST, HPS6, CA12, GNPAT, CRK, OPRM1, DRD4, CSF2RA, TLR6, CMA1, ZFHX3, CCL27, SLC5A4, DDX1, BEND5, PLEKHA1, ZNF460, ADGRE2, CDH12, MPST, CCL25,
FGG, MYH1, CASP5, CACNA1H, PBOV1, SMAD5-AS1, MMP26, CRYGA, RNF24, BRINP2, KRTAP9-9, IL4, ZNF778, CLN8, P4HA2, GFRA3, CTDSPL, CEP170, RHEBP1, UGT2B17, SCIN, LEF1, NPY2R, ELOA2, FGA,
TPPP3, GUCY2C, TMEM11, DYNLT3, MAP7D1, SEC14L4, TNFSF15, RWDD3, DHTKD1, TNFSF8, HOXD10, ALPK1, KRT35, CLEC2D, SLC30A1, ANKRD40CL, ABCA11P, CCDC69, KCNH4, PHC2, BTK, CENPBD2P, SLC25A42, EYA1, NR5A2,
ZNF516, ADCY9, KCNC1, TUBB1, OPRK1, PADI2, CLTA, ARHGEF26, ZNF710, BEX4, CHMP2A, AGO4, THAP11, APOH, MDM2, ST6GALNAC5, CACNB4, SLC35A3, IGFBP7, GARNL3, DUSP26, MADCAM1, CATSPERG, STAT3, CSF2,
PNMT, SKIC8, EIF5B, RAB13, PLCB4, ATP1A2, H1-5, MTMR7, KIAA0040, RBM34, B3GALT5, CASK, SPOCK2, EPHA3, TCP10L3, HOMER2, AMBN, ISG20, LSAMP, NME8, SLC24A3, ZNF549, OR2F1, HNRNPA3P1, P2RX1,
UBB, R3HCC1, HOXA6, RXFP3, VWA1, PLA2G1B, S100A14, TUSC2, PLA2G2F, DRD3, DUSP13B, VIL1, ALDH2, DUSP3, ALDH7A1, ARL3, OR10C1, PCSK5, WNT4, SLC66A3, DDOST, RPS14, TSEN34, LBX1, CFTR,
BRSK2, PSTPIP2, TLR2, CXCR1, FRS2, MFAP4, LRRC19, GAS6, P2RY14, MOS, JPT2, NR2C2, MN1, PCYT1B, CD9, XPC, KRT23, WBP4, PLCL1, RTCA, POU3F4, NT5C2, POU4F3, SLC14A2, POU6F2,
NT5M, HOXB8, IMPG1, MOCOS, SOX14, FOXD2, SAC3D1, CHST5, ABCC9, TOB1, BID, MAPK13, NTRK1, ZNF160, CHUK, GUCY2D, PHKG2, CLIC5, PNLIPRP2, PLIN3, CYSLTR2, UTS2, USP36, FBXO2, SMPDL3B,
ZNF749, KRT20, TLX3, C1QTNF1, ART1, CACNG1, ABCC3, UBXN7, RAMP3, CALML4, AKIRIN1, GLUL, NDUFA5, LCE2B, FBXL14, HS3ST3B1, C22orf31, ANKRD11, POLR2J, NAT1, PYY, MAP3K7CL, H2BC14, UBE2V1, NTN1,
CD63, ROCK2, ERICH1, CXXC4, ST3GAL1, RNF114, RAB5IF, IL3RA, PDCD6, LORICRIN, TIMP1, LDLRAD4, TM6SF1, NRTN, ABCD3, GPA33, PAQR4, NPTX2, GRM3, COPA, DNM3, RANBP2, TUT4, TUFM, PSMB5,
OCA2, MSTN, CFAP68, SEMA3B, NALF1, TNFSF14, TRAT1, DOCK4, FBXL12, IL3, NTSR2, MYH2, ADGRG2, PSMC2, TAAR5, ST6GALNAC2, GPX7, BPY2, WNT1, DDIT3, PECR, P2RX7, NPAS1, ULK4, TSSK1B,
BBS4, CALCA, NCKAP1, NBPF10, DDAH1, NASP, KCNQ1, ZNF271P, RRAD, WWP1, NDUFA2, RNF125, RAPGEF5, GRK5, STK39, IFNA5, GP6, DYNLT1, SDHA, CYP3A5, ZNF44, WNT11, ANTXR1, GNG7, CLCA1,
MINDY2, SEPHS2, VENTXP1, ASAP2, MYH6, SHANK1, DYNC1H1, REPS2, HCRTR1, CA8, MUC13, TLR1, ITM2C, PPIG, SACK1E, PDCD4, DEFA5, FH, MKKS, ZBED1, SIRT3, KRTAP1-3, DPP6, SYBU, RASSF2,
MAOA, FLII, BZW1, UCK2, RANBP17, SEPTIN4, HNF1B, ELAVL4, COX5A, ADGRB2, NSUN7, GRIN2D, ZZEF1, IL6ST, ZNF132, UBE2G1, NOD2, AMPD1, SEC63, FOXC2, GPR68, WAC, DAPK2, CHPT1, BCL11A,
NXPE4, MAPK7, LPAR1

Decreased expression (349):
GSTZ1, VIPAS39, ABCC5, GSTM5, PAN2, SOHLH2, DPH2, EIF2D, RPRM, BCAS3, C2CD2, TOR1A, RAD51B, EMC1, TARBP1, MTHFR, PHF11, STXBP1, SYCP2, RTL8C, POMGNT1, RHOA, PNMA1, TPK1, POFUT2,
TSPO2, ITFG1, RBM19, CEP57, PLK1, LNPEP, RABL3, CHEK1, EPB41L5, CUTA, NOS3, BATF, DUSP2, EIF3F, B3GNT4, BUB1, HACD1, FAHD2A, GRM6, TYW1, USP20, CER1, KIR3DL1, NEIL3, AURKA,
CCT4, PSMB8, HLA-DRB1, ENDOD1, SLC37A4, WDR7, CA1, PLBD1, SPRR3, HMBS, EIF2S1, DCUN1D4, KCNC4, SPINT3, CHST2, BTN3A3, GPR45, UTP14A, MYL7, B3GALNT1, RNF185, NUDT11, PTN, TPTE, RALB,
RAP2B, PFKL, ACSS3, CNR1, NUP88, TJAP1, POLQ, DCC, DPYD, GMPS, NUDT9, AFTPH, GSTCD, ALG3, IGSF9B, LSM2, TCEAL1, ZNF202, CD47, KLK14, FMO4, EPS15L1, HLA-DMA, POLE2, SELL,
MTHFD1, AKAP8, NKX3-1, ENTPD5, RFC5, IKBKG, CRYBG3, AUNIP, FBXO7, TULP1, OR12D3, GYG1, WDHD1, DZIP3, PIGL, KLF12, SIX6, CRISP1, ITGB2, ELP4, MMP12, HLA-B, SLC25A46, PSMB9, GBA1LP,
COX16, SLC25A17, MSH2, MRAS, GLS, WDR6, DCX, BORA, CAPRIN2, LRP2, ACBD4, SLC9A5, SLC6A20, SEMA4F, TRIM66, TNFSF13B, CEP72, PRKG2, QRICH1, RANBP6, S100A6, PTPRT, PTPN21, ELOVL5, CCN6,
LINC02249, NRBP1, SUPV3L1, GCNT1, INTS7, TMSB10, SNRNP40, ZCWPW1, TPMT, VPS33A, NAB1, SCN3A, ABCA4, EPPIN, PARVA, ZSCAN31, EIF2B1, NR1D2, ADRB2, MAD1L1, PCMTD2, ICAM3, PCDHA2, ALAD, ARHGAP24,
SATB2, PCBP2, SPON2, HLTF, TMUB2, MBTPS1, ZNF76, SZRD1, FUT8, GMEB2, MCM10, OSBPL10, QSOX1, NPLOC4, MTMR2, ANK1, C1orf56, DCTN2, PCNT, PRKCI, CARTPT, RBL2, ZNF239, LYST, PSKH1,
WNT5A, RFC3, CCNE1, TMEM260, PLOD2, LIFR, BABAM2, SLC35G2, IKBKB, GLYAT, ARB2A, UBQLN2, NR6A1, MCRS1, TTK, PRIM2, NCAPH, FRY, SF3B3, CTNND2, B4GALT6, GPR137, ZNF140, SART3, C9orf40,
GON4L, PROZ, ITGAL, ENSA, ZNF512B, MAPK10, FKBP6, DGKI, FAM110B, DVL3, HLA-DPA1, COLEC12, GPATCH2, DENND2B, CDK17, NCS1, KIF18B, SLC9A6, AAK1, ACADS, VIM, TMPRSS11E, ALG6, CDC42, NXPH3,
PTPRG, NISCH, MRM1, GFOD1, LYN, SNAPC1, PARP3, ENTR1, HLA-F, THOP1, MSN, STK32B, AKR7A3, FMR1, CMTR1, DDX39A, GRK6, LRFN3, CCHCR1, IRF6, NXT2, JADE2, ZNF507, TNFRSF21, CDC7,
RNF123, TMPO, ZNF266, OARD1, KPNA1, ADCY7, QTMAN, USP4, MAP3K4, A4GNT, LRP12, TLN2, ATP7B, MATN2, MPP1, VPS8, KIF14, TMEM161A, REXO2, CHST7, NOS1AP, DCAF17, METTL1, RBMX2, R3HDM2,
ACD, RECQL5, KIF18A, CELSR3, CGREF1, LOC155060, TMEM53, FGR, PSME1, SLC39A9, ELK4, RAP2C, CUZD1, VPS45, EDDM3A, TIAM2, RBM14, RTL8A, CSTF3, ESD, EXOC2, ITM2B, ENPP2, CLDN6, TCF20,
CDK5R1, ATP2B4, VGLL4, TNFRSF1B, ZPBP, RBM8A, SERGEF, TTLL5, GTPBP8, UMPS, CD36, RALGPS1, DIDO1, TIMM22, APOBEC3B, CADM3, MAGEH1, LDHA, DUSP5, NGLY1, NPR3, MAPKAPK2, PGAP2, PRPF39
